metronidazole-4141
Homo sapiens, Harmonizome dataset CMAP Signatures of Differentially Expressed Genes for Small Molecules

Set type: small molecule perturbation
Association: gene-small molecule associations by differential expression of gene following small molecule perturbation
Measurement: gene expression by microarray

Increased expression (97):
- CACNB1 (calcium voltage-gated channel auxiliary subunit beta 1)
- METTL16 (methyltransferase 16, RNA N6-adenosine)
- ITGB3 (integrin subunit beta 3)
- MYL4 (myosin light chain 4)
- RORC (RAR related orphan receptor C)
- TP63 (tumor protein p63)
- ZNF639 (zinc finger protein 639)
- LAMA4 (laminin subunit alpha 4)
- ADAM12 (ADAM metallopeptidase domain 12)
- ICA1 (islet cell autoantigen 1)
- ZNF646 (zinc finger protein 646)
- SLC17A7 (solute carrier family 17 member 7)
- CD5 (CD5 molecule)
- CD3D (CD3 delta subunit of T-cell receptor complex)
- HCN2 (hyperpolarization activated cyclic nucleotide gated potassium and sodium channel 2)
- CRYGD (crystallin gamma D)
- SUGP1 (SURP and G-patch domain containing 1)
- RNF32 (ring finger protein 32)
- PRMT2IP (PRMT2 interacting protein)
- FXYD5 (FXYD domain containing ion transport regulator 5)
- NKX3-2 (NK3 homeobox 2)
- ALOXE3 (arachidonate epidermal lipoxygenase 3)
- PTPN21 (protein tyrosine phosphatase non-receptor type 21)
- CSTF2T (cleavage stimulation factor subunit 2 tau variant)
- PIK3IP1 (phosphoinositide-3-kinase interacting protein 1)
- SH3BP2 (SH3 domain binding protein 2)
- MMP25 (matrix metallopeptidase 25)
- AP5Z1 (adaptor related protein complex 5 subunit zeta 1)
- DNAAF11 (dynein axonemal assembly factor 11)
- SPEF1 (sperm flagellar and cilia associated 1)
- LTBP4 (latent transforming growth factor beta binding protein 4)
- C4BPA (complement component 4 binding protein alpha)
- FAM171A1 (family with sequence similarity 171 member A1)
- AP1S1 (adaptor related protein complex 1 subunit sigma 1)
- ATP10B (ATPase phospholipid transporting 10B (putative))
- KRT75 (keratin 75)
- LPCAT4 (lysophosphatidylcholine acyltransferase 4)
- VAV2 (vav guanine nucleotide exchange factor 2)
- ACTN2 (actinin alpha 2)
- CDH10 (cadherin 10)
- ACOT7 (acyl-CoA thioesterase 7)
- SLC35E2A (solute carrier family 35 member E2A (pseudogene))
- SEMA3G (semaphorin 3G)
- SLC2A5 (solute carrier family 2 member 5)
- TSBP1 (testis expressed basic protein 1)
- NOL10 (nucleolar protein 10)
- MAS1 (MAS1 proto-oncogene, G protein-coupled receptor)
- ATP6V1B1 (ATPase H+ transporting V1 subunit B1)
- RIMS2 (regulating synaptic membrane exocytosis 2)
- WSCD1 (WSC domain sialate O sulfotransferase 1)
- LRRC20 (leucine rich repeat containing 20)
- EFEMP2 (EGF-like fibulin extracellular matrix protein 2)
- ARVCF (ARVCF delta catenin family member)
- KCNMA1 (potassium calcium-activated channel subfamily M alpha 1)
- ADCK2 (aarF domain containing kinase 2)
- GYPB (glycophorin B (MNS blood group))
- TBCD (tubulin folding cofactor D)
- RUNX1T1 (RUNX1 partner transcriptional co-repressor 1)
- AKAP8L (A-kinase anchoring protein 8 like)
- GAD1 (glutamate decarboxylase 1)
- PON3 (paraoxonase 3)
- SH3TC1 (SH3 domain and tetratricopeptide repeats 1)
- SECTM1 (secreted and transmembrane 1)
- SLC7A8 (solute carrier family 7 member 8)
- KMT2A (lysine methyltransferase 2A)
- COL1A1 (collagen type I alpha 1 chain)
- DTX2 (deltex E3 ubiquitin ligase 2)
- SLC6A6 (solute carrier family 6 member 6)
- GUCA1B (guanylate cyclase activator 1B)
- HPX (hemopexin)
- ATXN2L (ataxin 2 like)
- PRPH2 (peripherin 2)
- TBX5 (T-box transcription factor 5)
- CD58 (CD58 molecule)
- HROB (homologous recombination factor with OB-fold)
- DOK4 (docking protein 4)
- ECE1 (endothelin converting enzyme 1)
- HOXA7 (homeobox A7)
- MRTFA (myocardin related transcription factor A)
- SP100 (SP100 nuclear body protein)
- CD300C (CD300c molecule)
- IL7R (interleukin 7 receptor)
- SLC7A7 (solute carrier family 7 member 7)
- KERA (keratocan)
- PCK1 (phosphoenolpyruvate carboxykinase 1)
- SCAND2P (SCAN domain containing 2 pseudogene)
- CLEC2B (C-type lectin domain family 2 member B)
- NPHS2 (NPHS2 stomatin family member, podocin)
- PAQR5 (progestin and adipoQ receptor family member 5)
- SLC1A2 (solute carrier family 1 member 2)
- SKAP1 (src kinase associated phosphoprotein 1)
- PCSK6 (proprotein convertase subtilisin/kexin type 6)
- CARD14 (caspase recruitment domain family member 14)
- CHI3L1 (chitinase 3 like 1)
- EFNB3 (ephrin B3)
- MDM2 (MDM2 proto-oncogene)
- ADCY10 (adenylate cyclase 10)

Decreased expression (98):
MYCL, ECM1, ZNF37BP, TRIM16, SUZ12P1, HDAC11, BRINP2, ELP6, DHX35, DENND2B, CPA4, USP36, PCDHGB6, NDE1, ZNF696, LARS1, PICK1, RALGPS2, TM4SF4, A2M, CCDC186, FADS2, GTF2A1, SLC9A2, PRPF19,
CUZD1, XPNPEP3, KCNS1, H2AC15, KRT83, KCNF1, FURIN, PLEKHF1, CLIP4, TIPRL, FAABTP, ATP8B1, PTPRM, CFAP69, ELOA2, HMOX1, SCN1B, PDE12, TENT5C, ZNF205, CD80, RNF122, ALPK1, IRF2BP1, XRCC2,
SCG2, TEP1, SCN10A, GLB1L, ZNF652, DRD1, ERCC4, LRRC15, TRMT2B, RPL13P5, RFXAP, WDR76, TRPV6, EIF2S3, PRAMEF11, CHRNA10, GTF2H3, ERCC2, RAB30, CHML, NEAT1, NLRX1, RNF125, NPY4R, GAMT,
CA11, TET3, HTR1E, ZNF41, STAG3, KIAA0894, GUSBP3, CHST1, GIT1, LIMS2, CD82, CLCF1, GINS4, RHOBTB2, KRT31, PKD1L1-AS1, CCNT1, IBSP, ASIC3, CD34, MFSD11, ZBTB22, SSR3
